Gene list: BRD-K92241597_CHR 2797_VCAP_6.0_h_80.0_um
Species: Homo sapiens
Database: Harmonizome dataset LINCS L1000 CMAP Signatures of Differentially Expressed Genes for Small Molecules
Set type: small molecule perturbation
Association: gene-small molecule associations by differential expression of gene following small molecule perturbation
Measurement: gene expression by L1000 assay

Increased expression (48):
LDLR, HMOX1, KRT5, MSMO1, ACSL1, DDIT4, NNMT, PTN, PKP1, ECM1, SCGB2A2, TNFAIP6, CLU, RELB, SLC7A11, HMGCS1, MUC5B, DHCR7, CHAC1, IDI1, GPM6B, CDKN1A, NPC1, NFKBIA, DSG3,
HERPUD1, FDPS, KLF9, ASNS, CAST, CSTA, NSDHL, PSAT1, SLC7A5, TXNIP, MTHFD2, ABCA8, HMGCR, 1060P11.3, SPOCK1, PDE4DIP, DNAJB1, PCSK1, CLIC4, HSPA2, INSIG1, SCGB1D2, TSC22D3

Decreased expression (45):
- GPRC5B (G protein-coupled receptor class C group 5 member B)
- NETO2 (neuropilin and tolloid like 2)
- MRPL17 (mitochondrial ribosomal protein L17)
- TMSB15A (thymosin beta 15A)
- RRS1 (regulator of ribosome synthesis 1)
- TLCD3A (TLC domain containing 3A)
- ISG15 (ISG15 ubiquitin like modifier)
- DDX10 (DEAD-box helicase 10)
- PMP22 (peripheral myelin protein 22)
- POSTN (periostin)
- TUBB6 (tubulin beta 6 class V)
- ADI1 (acireductone dioxygenase 1)
- EFEMP1 (EGF-like fibulin extracellular matrix protein 1)
- EIF4A1 (eukaryotic translation initiation factor 4A1)
- CD93 (CD93 molecule)
- FOSB (FosB proto-oncogene, AP-1 transcription factor subunit)
- AMIGO2 (adhesion molecule with Ig like domain 2)
- MCAM (melanoma cell adhesion molecule)
- GATA2 (GATA binding protein 2)
- ITM2A (integral membrane protein 2A)
- NOP56 (NOP56 ribonucleoprotein)
- FBP1 (fructose-bisphosphatase 1)
- ARHGDIB (Rho GDP dissociation inhibitor beta)
- SNX10 (sorting nexin 10)
- TGM2 (transglutaminase 2)
- LAMP5 (lysosome associated membrane protein 5)
- IGFBP3 (insulin like growth factor binding protein 3)
- PLAT (plasminogen activator, tissue type)
- SPP1 (secreted phosphoprotein 1)
- CTSH (cathepsin H)
- COL9A2 (collagen type IX alpha 2 chain)
- FABP5 (fatty acid binding protein 5)
- CCDC86 (coiled-coil domain containing 86)
- FAR2 (fatty acyl-CoA reductase 2)
- FKBP10 (FKBP prolyl isomerase 10)
- TFPI2 (tissue factor pathway inhibitor 2)
- SRSF7 (serine and arginine rich splicing factor 7)
- NCBP2 (nuclear cap binding protein subunit 2)
- MYC (MYC proto-oncogene, bHLH transcription factor)
- CD200 (CD200 molecule)
- IL13RA2 (interleukin 13 receptor subunit alpha 2)
- MAT2A (methionine adenosyltransferase 2A)
- POLR1C (RNA polymerase I and III subunit C)
- PNP (purine nucleoside phosphorylase)
- DPH2 (diphthamide biosynthesis 2)
